# Decitabine_CHP-212

Organism: Homo sapiens
Source: Harmonizome dataset Tahoe Therapeutics Tahoe 100M Perturbation Atlas
Set type: drug perturbation
Association: gene-drug perturbation associations by differential expression of gene following drug perturbation
Measurement: gene expression by RNA-seq

Decitabine perturbation in CHP-212 cell line (Tahoe Therapeutics)

Increased expression (100):
- HSP90AB1 (heat shock protein 90 alpha family class B member 1)
- HELZ (helicase with zinc finger)
- DDX1 (DEAD-box helicase 1)
- RPL3 (ribosomal protein L3)
- EEF2 (eukaryotic translation elongation factor 2)
- SEPTIN9 (septin 9)
- UBR5 (ubiquitin protein ligase E3 component n-recognin 5)
- FAM13A (family with sequence similarity 13 member A)
- LUC7L3 (LUC7 like 3 pre-mRNA splicing factor)
- LOC112694756 (uncharaterized LOC112694756)
- LPIN1 (lipin 1)
- KMT2C (lysine methyltransferase 2C)
- PKM (pyruvate kinase M1/2)
- MYH9 (myosin heavy chain 9)
- SREBF2 (sterol regulatory element binding transcription factor 2)
- DTNA (dystrobrevin alpha)
- WDR45B (WD repeat domain 45B)
- MSI2 (musashi RNA binding protein 2)
- NAMPT (nicotinamide phosphoribosyltransferase)
- HSPA8 (heat shock protein family A (Hsp70) member 8)
- ZMIZ1 (zinc finger MIZ-type containing 1)
- TRIB2 (tribbles pseudokinase 2)
- DSCAM (DS cell adhesion molecule)
- MED13 (mediator complex subunit 13)
- HNRNPA2B1 (heterogeneous nuclear ribonucleoprotein A2/B1)
- KDM3A (lysine demethylase 3A)
- H1-4 (H1.4 linker histone, cluster member)
- NPEPPS (aminopeptidase puromycin sensitive)
- KTN1 (kinectin 1)
- SPAG9 (sperm associated antigen 9)
- PHIP (PHIP subunit of CUL4-Ring ligase complex)
- MAP3K1 (mitogen-activated protein kinase kinase kinase 1)
- DDIT4 (DNA damage inducible transcript 4)
- AHNAK (AHNAK nucleoprotein)
- SPARC (secreted protein acidic and cysteine rich)
- RHOA (ras homolog family member A)
- GNA13 (G protein subunit alpha 13)
- GOLGA4 (golgin A4)
- ACSL3 (acyl-CoA synthetase long chain family member 3)
- MYCN (MYCN proto-oncogene, bHLH transcription factor)
- HIVEP2 (HIVEP zinc finger 2)
- COL1A1 (collagen type I alpha 1 chain)
- TPI1 (triosephosphate isomerase 1)
- RPL4 (ribosomal protein L4)
- VGF (VGF nerve growth factor inducible)
- BIRC6 (baculoviral IAP repeat containing 6)
- ZNF148 (zinc finger protein 148)
- PPP2R2A (protein phosphatase 2 regulatory subunit Balpha)
- LAMC1 (laminin subunit gamma 1)
- PRRC2C (proline rich coiled-coil 2C)
- RUNX1 (RUNX family transcription factor 1)
- PABPC1 (poly(A) binding protein cytoplasmic 1)
- PELI1 (pellino E3 ubiquitin protein ligase 1)
- APP (amyloid beta precursor protein)
- BBX (BBX high mobility group box domain containing)
- RBPJ (recombination signal binding protein for immunoglobulin kappa J region)
- PRPF8 (pre-mRNA processing factor 8)
- ZMYM2 (zinc finger MYM-type containing 2)
- CADM1 (cell adhesion molecule 1)
- WAC (WW domain containing adaptor with coiled-coil)
- PNISR (PNN interacting serine and arginine rich protein)
- WSB1 (WD repeat and SOCS box containing 1)
- HOOK2 (hook microtubule tethering protein 2)
- KDM6A (lysine demethylase 6A)
- CASC3 (CASC3 exon junction complex subunit)
- PPP1R9B (protein phosphatase 1 regulatory subunit 9B)
- MYO6 (myosin VI)
- MLLT10 (MLLT10 histone lysine methyltransferase DOT1L cofactor)
- XPO1 (exportin 1)
- HNRNPU (heterogeneous nuclear ribonucleoprotein U)
- SLC38A2 (solute carrier family 38 member 2)
- AKAP12 (A-kinase anchoring protein 12)
- CSNK1A1 (casein kinase 1 alpha 1)
- HNRNPH3 (heterogeneous nuclear ribonucleoprotein H3)
- HNRNPH1 (heterogeneous nuclear ribonucleoprotein H1)
- USP9X (ubiquitin specific peptidase 9 X-linked)
- HNRNPA3 (heterogeneous nuclear ribonucleoprotein A3)
- DNAJC5 (DnaJ heat shock protein family (Hsp40) member C5)
- MARCHF6 (membrane associated ring-CH-type finger 6)
- SET (SET nuclear proto-oncogene)
- RBM25 (RNA binding motif protein 25)
- TOP2A (DNA topoisomerase II alpha)
- HNRNPM (heterogeneous nuclear ribonucleoprotein M)
- OGA (O-GlcNAcase)
- SPTBN1 (spectrin beta, non-erythrocytic 1)
- PLEC (plectin)
- PLOD2 (procollagen-lysine,2-oxoglutarate 5-dioxygenase 2)
- DNMBP (dynamin binding protein)
- TNRC6A (trinucleotide repeat containing adaptor 6A)
- PSMD12 (proteasome 26S subunit, non-ATPase 12)
- PRKDC (protein kinase, DNA-activated, catalytic subunit)
- MMP2 (matrix metallopeptidase 2)
- MSMO1 (methylsterol monooxygenase 1)
- ERO1A (endoplasmic reticulum oxidoreductase 1 alpha)
- HMGCR (3-hydroxy-3-methylglutaryl-CoA reductase)
- BCLAF1 (BCL2 associated transcription factor 1)
- BDP1 (BDP1 general transcription factor IIIB subunit)
- DYNC1H1 (dynein cytoplasmic 1 heavy chain 1)
- POTEF (POTE ankyrin domain family member F)
- ACTR2 (actin related protein 2)

Decreased expression (100):
LSAMP, NRG1, SYT1, EXT1, HSP90B1, LINGO2, VCL, GULP1, PTPRD, NALF1, RBMS3, FRMD4A, NCAM2, GAPDH, GPC5, LGR5, DLC1, PTMA, CPED1, IGFBP3, PCDH9, MBTD1, BCAS3, PHF3, MBD5,
PRKCA, ASCC3, EGR1, DNAH14, RPLP1, UNC5C, EGFR, HSPA5, CACNA2D1, BMPR2, B2M, TIMP3, DKK2, ADGRB3, ITGA1, ZSWIM6, TRMT11, RPL19, COL4A6, VIM, GREM2, FTL, IER3, ROBO1, MAPK10,
KCNT2, ANKS1B, AEBP2, CADM2, INTS6, TMTC2, CUX1, RPL31, KDM2A, BTG1, MCL1, NREP, RPL35A, N4BP2L2, ROBO2, HDX, LRFN5, RPL36, STXBP5, TRPS1, STXBP4, RPS24, TFPI, ZNF804A, PTGS2,
RPL28, TAF1D, AHR, CEMIP, PLPP1, RPL12, PLAT, MAML2, P4HB, ATRNL1, GARS1, AKT3, SP100, SLC7A11, HM13, NBEA, LRRC7, STC1, BAZ2B, PDLIM5, EIF1, KCNIP4, TBC1D19, GOLGB1, TIMP2
